Organism: Homo sapiens
Source: Harmonizome dataset Carcinogenome Chemical Perturbation Carcinogenicity Signatures
Set type: small molecule perturbation
Association: gene-small molecule perturbation associations by differential expression of gene following small molecule perturbation
Measurement: gene expression by L1000 assay

Increased expression (39):
SQOR, E2F2, MLLT11, HLA-DMA, DYNLT3, CBR3, C2CD2, ATP11B, PEX11A, PACSIN3, CBR1, NR1H2, LPAR2, NOL3, PRR15L, SH3D19, IKBKE, RRS1, CDPF1, AGL, CHN1, MAP7, HLA-DRA, POLE2, SSBP2,
CYCS, SMARCD2, SCRN1, GNAI1, PDE5A, LRRC61, CAMKMT, DMTF1, PTGS2, CWH43, SPRY4, CLIC3, APBB2, DBH

Decreased expression (25):
HERPUD1, ITFG1, ZNF586, FASTKD5, TMEM109, HSD17B11, TARBP1, WASHC4, DDX3Y, TCTN1, CASP7, LSM6, TOMM70, FBXL12, MTA1, CDC25B, CRK, HMG20B, PGM1, SS18L1, ZW10, DENND4C, BUB1B, SPINK1, AHCYL1

Gene set: CRCGN008_HEPG2_24H:H12
tiabendazole 1.26 um perturbation at 24 h in HEPG2 (Carcinogenome)
